# Mir-100 Mir-125B Rip-Seq Ectopic GSE88757 1

Organism: Homo sapiens
Source: Enrichr library RNAseq Automatic GEO Signatures Human
Set type: genes differentially expressed between conditions of a GEO RNA-seq study

Up-regulated or higher (250):
ACTN1 ADAM19 ADAMTS10 ADAMTS15 ADAMTS7 ADGRF4 AGPS ALKBH8 ALPL AMD1 AMIGO2 ANGPTL4 ANPEP ANTXR2 AQP1 ARHGAP1 ARHGAP22 ARHGEF18 ARHGEF40 ARSI ATP2A3 AZIN2 B3GNT6 BCAT1 BGN
BHLHE40 BMF BPGM BTN3A2 C3orf80 CA12 CADM1 CALD1 CAMK2A CD82 CDC6 CDCP1 CDH17 CDK17 CENPK CEP128 CGB7 CGB8 CH507-152C13.3 CHST11 CLMP COL1A1 COL27A1 COL4A1 COL4A2
COL5A1 COL5A2 COL6A3 COL7A1 COMP CPA4 CPM CRLF1 CRTAC1 CTSC DDIAS DNM3 DOCK10 DOCK2 DOCK4 DTL DYSF E2F7 EHBP1 ELK3 ELMOD1 EML1 EPHB2 ESAM ETS2
F2R F2RL1 FABP5P7 FERP1 FHOD3 FIBCD1 FLNC FLRT2 FOCAD FRMD6 FURIN GAL GALNT10 GALNT16 GALNT2 GALNT6 GASK1B GJA1 GLIPR1 GNG4 GPC4 GXYLT2 HAS2 HMGA2 HS3ST6
HTR1D HTRA1 IGF2 IGFBP3 IL11 IL18BP INAVA INSYN2B ITGA11 ITGA5 JAG1 JUNB KANSL3 KIF18B KPNA7 LAMA4 LAMB3 LAMC2 LAPTM5 LHX1 LIMK1 LIMS1 LIN28B LIN9 LIPG
LMCD1 LOXL2 LPCAT2 LRP1 LRRC8C LRRN2 LTBP2 LTBP3 LYPLA1 MAGED4B MARCHF4 MCAM MDGA1 MFAP2 MGAT5B MMP17 MMP2 MRC2 MREG MRTFA MSC MYH15 MYH16 NAV1 NCAPG2
NEDD9 NKAIN4 NOG NOTUM NRP2 NT5E NUF2 NUS1P1 OLFM2 P4HA3 PALD1 PCOLCE2 PDGFRB PDLIM7 PIK3CD PIK3IP1 PKIA PKP1 PLA2R1 PLAT PLEK2 PLOD1 PLOD2 PMEPA1 PNPLA3
PODXL POLR1G POMT2 PROC PRPS1 PTHLH PYGL RAB3B RAD51AP1 RAI14 RAP1GAP RASGRF1 RASGRF2 RFX5 RNF121 RNF128 RP11-7F17.1 RTKN2 RYBP SAMD14 SEMA7A SERPINA3 SERPINE1 SGK1 SGO1
SH3KBP1 SHCBP1 SHISAL1 SIK1 SIM2 SIRPA SLC29A1 SLC35F2 SLITRK6 SMAD7 SMOX SMURF1 SNAI1 SNAI2 SORCS2 SPDL1 SPHK1 SPOCD1 SPOCK1 SPOCK3 SPTB STARD13 STC1 STIL SYT1
TBX3 TGFBI TGM2 THBD TIMP2 TIPE3 TMEM92 TMX1 TNFRSF19 TP53AIP1 TPM1 TPST1 TUBA4A UBASH3B UCN2 ULK1 USP43 VDR WHRN WNT11 WNT7A WNT9A ZNF185 ZNF365 ZNF860

Down-regulated or lower (250):
SYT9, CCN5, SEMA3B, SLC4A11, TM7SF2, PCSK6, SPARC, NFKBIA, ADORA2B, EPDR1, YBX2, PTGS1, ALDH3B1, LGR5, PAQR8, GALM, FCSK, CAPN12, SLC16A5, RHBDL2, L1CAM, ADRA2C, PLAAT4, IZUMO4, MTSS2,
LSR, GPRC5A, DENND2D, RNF223, TNFRSF14, RGS11, IFIT1, CNKSR3, KRTAP5-1, CA8, PGPEP1, HOXC13, KLHDC7B, NKD2, RHCG, LYRM1, STING1, ARNT2, JUP, CCDC146, SPINT1, ZBED5, N4BP3, CDH1, LIPA,
OSGIN1, IFIT3, FADS3, SYT5, INHBB, VSIR, CTSF, PLCD3, PAPLN, PNPLA2, SLC9A3, OSR2, IFIT2, ACOXL, CFB, COL14A1, TMEM45B, EPCAM, CD99L2, APOL1, GPIHBP1, TRIOBP, CTNNAL1, RILP, RPS6KL1,
CCL5, SDC4, AIG1, CSF1, RASD1, MIMS2, DKK1, PPP2R2B, TLE6, RAB3IL1, H1-0, ROGDI, SECTM1, TSPAN1, ELF3, BICDL1, ECHDC2, RIC3, ANXA3, TTLL6, H2AC6, IGSF1, SLC25A27, PLAC8, NANOS1,
P4HTM, ALDH4A1, PLK2, TP53I11, PTPRH, CABLES1, NXN, NOXA1, SHH, CCDC159, EN2, PCDH1, SSTR5, ABCA4, EPHX1, ALPP, TGFBR3, ALDH3A2, TMEM205, DAPK2, EDARADD, CTC-435M10.3, PCCA, SLIT1, PCCB,
GRIP2, SYBU, MAP1LC3A, SH2D5, LLGL2, PIR, CITED2, SDR16C5, OSBP2, PCYOX1L, SERPINF1, EPB41L4B, PPFIBP2, FRAT1, ITGB4, PLA2G4C, SLC44A4, PTGIS, UPK3B, CLDN4, SLCO2A1, EFHD1, OASL, MOSPD1, SLC46A3,
STBD1, CDKL2, SYNGR3, TRIM47, FAM43A, ABCG2, S100P, MKNK2, RP11-166B2.1, HERC5, ST6GALNAC2, ARMC12, TIGD3, GMPR, EXD3, DGAT2, PISD, JUND, IFITM1, PKDCC, ADIRF, CYB5D2, PIM3, KCNK15, RBP4,
UPF3A, PDE6B, MMP24, FGFR2, MUC3A, EGLN2, SUSD2, SLC48A1, SCNN1B, H1-10, C1orf226, WAS, NFKB2, LGALS8, PLIN4, LCN2, MROH6, FAM181B, HHIPL2, GPAT3, ITGAM, KIFC2, CYS1, FAM20C, KCNAB2,
C1orf115, G6PD, CLDN3, PXMP2, RAB17, TSPAN8, BHLHE41, ADHFE1, OSR1, SCNN1A, NEU1, ABCA3, INSR, FFAR4, TMPRSS2, SUSD3, SERPINB1, PPL, PPP1R1B, C12orf76, ACHE, TNNC1, TBX2, RIPOR3, ASIC2,
ALPG, PLPP3, MAP2K6, EPHA10, OAS2, TSPAN4, AVPR2, CCDC40, PAN2, CEND1, RSAD2, PLA2G6, NR2C1, CLU, CREG1, NFE2L3, STX11, MAPK12, ABCC3, CYP2S1, MATN2, BCAM, RGCC, ZDHHC11B, NKAIN2

Study: GSE88757
